# Immunological Imbalance Fibrodysplasia Ossificans GSE78081 1

Organism: Homo sapiens
Source: Enrichr library RNAseq Automatic GEO Signatures Human
Set type: genes differentially expressed between conditions of a GEO RNA-seq study

Up-regulated or higher (250):
AC002310.11, AC005943.2, AC009950.1, ACADS, ADAMTS10, ADGRG1, ADGRG5, AGFG2, AK1, AKR7A2, APBA2, APBB1, APOBEC3B, APOBEC3F, AQP3, ARL4C, ASCL2, ASIC3, ATAD3A, ATP13A2, AXIN2, BATF, BIN1, C19orf48P, C1orf174,
C1orf35, CALHM2, CAMP, CBR1, CCDC102A, CCDC142, CCR7, CD177, CD27, CD320, CD3G, CD7, CDCA4, CDK3, CEBPE, CHPF, CHST12, CHST2, CIAO3, CLIC3, COA6, COL6A2, COX6A1P2, CROCCP2, CSPG4P10,
CST7, CTC-487M23.8, CTD-2545M3.6, CTD-2550O8.5, CTSW, CXCR3, DEAF1, DHRS3, DNAAF2, DNAJC1, DOHH, DOK4, EEFSEC, ENDOG, EOMES, EPHB2, ERBB2, EXOSC5, F8A2, FAHD1, FAM50B, FANCF, FBF1, FBXW9, FGFBP2,
FLYWCH2, FOLR3, GADD45A, GCDH, GCHFR, GFI1, GIMAP1, GIMAP1-GIMAP5, GIPC1, GPR146, GPR68, GPRIN1, GRWD1, GZMB, GZMH, GZMM, H4C11, HDHD3, HDHD5, HOXB4, HSPB1, HSPBP1, IL21R, IL23A, ISOC2,
ITM2A, JAKMIP1, JMJD4, KANK3, KLHDC7B, KLHL25, LDLRAP1, LGALS3BP, LGR6, LIME1, LLGL2, LMNB2, LRRC45, LRRC61, LTF, LY6E, MAIP1, MATK, MCEMP1, METRN, MGMT, MIEF2, MLC1, MPG, MRM1,
MRPL34, MRPS12, MRPS34, MXRA7, MYC, NAGS, NAP1L1P1, NBEAL1, NCR3, NDUFAB1, NOB1, NOG, NOL7, NRSN1, NSL1, NTHL1, NTSR1, NUDT14, NUTM2D, OLFM2, OSBPL5, PAFAH1B3, PAGR1, PCDH1, PDCD1,
PEX14, PLEKHF1, PLXNA1, POC1B-GALNT4, POMGNT2, PPAN-P2RY11, PPEF2, PPP1R16A, PRAG1, PRF1, PRMT6, PRR13P5, PRR5, PTPRCAP, PTRH1, PVRIG, PVRIG2P, PWWP2B, RASSF7, RBM14-RBM4, RCC1L, RGCC, RHBDD3, RIMBP3, RITA1,
RP1-34B20.21, RP11-169K16.8, RP11-228M15.1, RP11-22B23.1, RP11-467L13.5, RP11-542C16.2, RP11-599B13.6, RP11-632C17__A.1, RP11-763B22.3, RP11-977G19.10, RP4-583P15.14, RPH3A, RPL13P12, RPP25L, RPS2P5, RRS1, RTN4R, S100P, S1PR1, S1PR5, SAMD10, SBK1, SCAMP3, SDHAF1, SH2D2A,
SIRAL2, SIT1, SLC16A13, SLC20A2, SLC2A4, SLC2A8, SLC35C1, SLC52A2, SLX9, SMAD7, SMARCAL1, SNAPC1, SNRNP27, SOCS1, SPINDOC, SPON2, STOML1, STRA13, SUSD3, TBKBP1, TBX21, THAP3, THEM6, TIMM13, TIMM29,
TLE2, TMEM102, TMEM161A, TMEM187, TMEM191B, TMEM203, TMEM204, TMIGD2, TMX1, TRAF2, TRBV5-4, TRIB3, TTC38, TTLL12, UBE2S, UQCC4, XXCOS-LUCA11.5, ZBTB9, ZNF408, ZNF428, ZNF500, ZNF653, ZNF683, ZNF707, ZNF8-ERVK3-1

Down-regulated or lower (250):
AAMDC, ABHD12B, ABHD3, AC004057.1, AC006978.6, AC125232.1, AC254995.1, ACSS2, ADAM28, ADCY10P1, AGAP14P, AGAP9, AIG1, AMN1, ANKDD1A, ANKHD1-EIF4EBP3, APOL4, ARHGAP24, ARMCX7P, ARPIN, ATF3, ATG2B, ATP5MC2, ATP6V1E1, AVL9,
B4GALNT2, BCL2L2, BMP6, BTBD3, BTN2A1, BTN2A2, BTN2A3P, CATSPER2, CATSPERH, CCDC30, CD33, CD83, CDKN1A, CECR7, CH17-431G21.1, CH17-5A7.1, CLEC17A, CNR2, CNTNAP2, COA1, COX6B1, CPSF7, CRIP3, CS, CSNK2B,
CTC-281F24.3, CXorf65, CYP4F35P, DDIT3, DLEU1, DNAJB13, DNAJC11, DSE, DTWD1, EBNA1BP2, ECD, ECT2, EGR1, EGR2, EIF1, EIF3L, EIF4ENIF1, ELF3, ELOVL5, EMC3, EPC2, ERMAP, ERV3-1, ERVK3-1, EZH1,
F8A1, FAM13A, FAXDC2, FCER1A, FCER1G, FCRL1, FDPS, FHL1, FIRRM, FKBP15, FLVCR1, FOSB, GABARAP, GABBR1, GALNT4, GLB1L, GMFG, GOLGA8B, GOLGA8R, GON4L, GPHRA, GPSM2, GRK3, GSDMB, H2BC18,
HAX1, HDAC3, HHLA1, HLA-DMA, HLA-DRA, HSPBAP1, HYPK, IDI1, IRGQ, ITGB5, ITPR1, KCNB1, KCNIP2, KCNMB1, KIAA0586, KIZ, KLHL5, KYNU, LASP1NB, LOC102724594, LRRC27, LRRC37A4P, LRRC37BP1, LY6G5B, MACROD2,
MAGOH, MANBA, MAP3K7CL, MAP3K8, MARS1, MCCC1, MMD, MOAP1, MPP1, MRAS, MSS51, MTCL2, MTHFD1, MTURN, MYH3, MYLK, NAIP, NCSTN, NEFL, NIPAL2, NPIPB4, NR4A1, NR4A2, NRDC, NRG1,
NSD3, NUPR1, OCLN, ORC6, P2RX5-TAX1BP3, PAPLN, PCF11, PDE4B, PDE8A, PDZK1IP1, PEA15, PET100, PFDN1, PFKM, PIP4P1, PLA2G4C, PLEKHM3, POLR2G, PPARGC1B, PPIP5K1, PPP4R1L, PRDM4, PSEN1, PWP2, RAB11FIP1P1,
RALGPS1, RASAL2, RBMS2, RCBTB1, RNF181, RP11-345P4.6, RP11-408P14.1, RP11-468E2.1, RP11-468E2.2, RP11-468E2.4, RP11-574K11.31, RP13-104F24.1, RPGRIP1, RPL36A-HNRNPH2, RPL37A, RPL7A, RPS29, RUBCNL, RUFY4, RUNX2, S100A4, SAT1, SDHD, SELENOK, SFMBT1,
SIAE, SLC13A4, SLC22A5, SLC23A2, SLC25A28, SLC25A30, SLC9A7, SMIM5, SSR2, ST7L, STAG3L4, STK33, TAL1, TCTA, TCTN1, THBS1, TLR2, TMEM138, TMEM258, TMTC2, TSC1, TSPAN3, TTLL4, TUBB1, UBB,
UFD1, UIMC1, USP32P2, USP4, USP49, VAMP8, VKORC1L1, YRDC, YY1AP1, ZNF135, ZNF169, ZNF185, ZNF26, ZNF490, ZNF532, ZNF608, ZNF652, ZNF674, ZNF736, ZNF778, ZNF788P, ZNF814, ZNF829, ZNF891, ZNG1F

Study: GSE78081
